# GSE239844 11 V 2 CRIZOTINIB HUMAN

Organism: Homo sapiens
Source: Enrichr library RummaGEO DrugPerturbations 2025
Set type: genes differentially expressed after treatment with a drug or compound
Resource: https://rummageo.com/

Up-regulated or higher (699):
AACS, ABCC10, ABCC3, ABHD11, ABHD15, ABHD2, ABO, ABR, ABRACL, ACO1, ACSF2, ACSM1, ACTG1, ADAP1, ADCK1, ADGRE2, ADGRF1, ADPRH, AFDN, AGPAT3, AGR3, AIFM3, AKAP13, ALDH1B1, ALDH2,
AMACR, AMFR, ANKFY1, ANKRD29, ANO2, ANOS1, AP1M2, AP3D1, AP5B1, APBA1, APBB1, APOBEC1, ARHGAP20, ARHGAP28, ARHGAP44, ARHGAP8, ARHGEF35, ARHGEF4, ARHGEF5, ARIH1, ARL8A, ARMCX3, ARPIN-AP3S2, ARX, ASAH1,
ASCL5, ATP2C2, ATP6AP1, ATP9A, ATP9B, B2M, B4GALNT3, BAHD1, BAIAP2L1, BAIAP3, BAZ2B, BCAP31, BCL11A, BCOR, BCR, BDKRB2, BEX4, BICDL2, BLACAT1, BMP8B, BRWD1, BRWD3, BSDC1, BTBD3, C10orf95,
C12orf42, C18orf32, C19orf67, C1orf116, C1orf210, CAMK1D, CAMSAP3, CAMTA2, CAPN1, CAPN13, CAPN2, CAPN9, CAPZB, CARD11, CARMIL2, CASD1, CASP8, CBX4, CCDC149, CCDC24, CCDC33, CCR3, CCS, CD276, CD37,
CD9, CD99L2, CDC42BPB, CDC50B, CDKL5, CELSR1, CEP170B, CETN2, CFAP263, CFLAR, CFTR, CGN, CHEK2, CHI3L2, CHKA, CHORDC1, CLDN23, CLDN4, CLDN7, CLIC2, CNDP2, CNKSR1, CNN2, CNNM4, COCH,
COL22A1, COMTD1, COQ9, CORO1B, CPNE2, CPNE4, CPTP, CRACR2A, CRB3, CRYBG3, CSK, CSNK2A3, CST2, CSTB, CTC1, CTSS, CTTN, CUEDC1, CWC15, CXCL16, CYB5A, CYP2A6, CYP2R1, CYP7B1, DAPK3,
DAPP1, DBNDD1, DCAF12, DCAF5, DDR1, DDX3Y, DENND2D, DENND4C, DGKQ, DGLUCY, DHRS7, DICER1, DLGAP4, DMKN, DMRTA1, DMTN, DNAH5, DNAJB2, DNAJC5, DNASE1L1, DOCK6, DOCK8, DPP3, DPP4, DRC4,
DSC3, DSCAM, DSG2, DUSP8, DYNLT1, EDC3, EEF1A2, EFR3B, EIF1AY, ELMO3, ELOVL7, EMD, EME2, EMP2, ENDOD1, ENTPD4, ENTPD5, EOLA1, EPCAM, EPHA1, EPHA10, EPHX3, EPS8L1, EPS8L2, ERV3-1,
ESR1, ESRP1, EVL, EVPL, EVPLL, EXPH5, F11R, F8A1, FA2H, FAM110C, FAM117B, FAM174B, FAM219B, FAM3A, FAM50A, FBLIM1, FBXO10, FBXO32, FGD2, FGF13, FKRP, FLT4, FN1, FOXA2, FOXC2,
FOXL1, FREM1, FRK, FRMD5, FURIN, FUT1, FUT3, FZD5, FZR1, GABRB3, GAL3ST3, GALK2, GALNT12, GALT, GAREM1, GATM, GBA2, GDI1, GDPGP1, GIMAP1, GIPC1, GLB1L2, GLOD4, GLUL, GMIP,
GPC3, GPLD1, GPR183, GPR87, GRHL2, GRIPAP1, GRK2, GRK3, GSAP, GSN, GSPT2, GSTZ1, H1-0, H2BC21, H3-7, HEBP2, HEPHL1, HIP1R, HLA-A, HLA-DOB, HLCS, HMGB3, HOMER2, HOOK1, HOPX,
HOXA1, HOXB2, HOXB5, HOXD4, HTR3A, IDH1, IDH3G, IDS, IFNAR2, IFT74, IGF2R, IGFBPL1, IGHMBP2, IGSF3, IL13RA1, IL20RB, IL36RN, INAVA, INPP4A, IQANK1, IRF5, IRF6, IRGQ, IRX6, JUP,
KAT14, KATNIP, KCNB2, KCNK5, KCNQ3, KCTD11, KDF1, KDM5B, KDM5D, KIAA0513, KIF7, KLC3, KLF13, KLHDC8A, KLHL27, KLHL9, KMT5B, KPNA7, KRT16, KRT19, KRTCAP3, L3MBTL3, LACTB2, LAMA4, LATS1,
LDAF1, LDOC1, LGALS3, LGR4, LIPH, LITAF, LNX1, LPP, LRATD1, LRATD2, LRRC4, LRRC8A, LSR, LTBR, LY6G6C, LYZ, LZTR1, MAB21L4, MAGEF1, MAL2, MAN2B2, MAN2C1, MANEAL, MANSC1, MAP3K9,
MAP7, MAPRE3, MARVELD2, MARVELD3, MAT1A, MBIP, MCCC1, MCIDAS, MCOLN3, MED11, MFN2, MFSD1, MFSD11, MFSD6, MGST1, MGST2, MIEF2, MIER2, MINDY1, MKRN3, MMACHC, MPC1, MPP3, MPP7, MPZL3,
MROH6, MRTFB, MST1R, MTCL3, MTM1, MTMR1, MVP, MXD1, MYH10, MYL6, MYL9, MYO1D, MYO5B, MYO5C, MYO6, MYSM1, N4BP1, NABP1, NACC2, NADSYN1, NALCN, NCK2, NDUFA10, NDUFB1, NEO1,
NEURL4, NFATC2, NIPAL3, NKX1-2, NKX2-1, NLRP1, NLRX1, NOMO3, NOTCH3, NPHP3, NPM2, NPTN, NUDT16, OAT, OCLN, OCRL, OOEP, OR13A1, OSBPL2, OSBPL7, OVCA2, P4HA2, PACS2, PAH, PATJ,
PAX9, PCDHA2, PCDHA4, PCDHA7, PCSK7, PDCD6, PDLIM1, PDLIM5, PECR, PERP, PEX11B, PFN4, PGAP6, PGM2L1, PHETA2, PHF8, PHKB, PHLDA3, PHLPP1, PIP4K2C, PITPNM1, PITX2, PKP3, PLBD2, PLEKHB1,
PLEKHG1, PLEKHG4, PLS3, PLXNA3, PLXNB1, POC1B-GALNT4, POF1B, POLGARF, POU2F3, PPCS, PPM1N, PPP1R13B, PPP1R7, PPP1R9A, PPP2R5B, PRB3, PRDM2, PRG2, PRICKLE1, PRKCD, PRKCH, PRKCZ, PRMT2IP, PRR5, PRSS8,
PSD4, PSEN1, PSEN2, PTAFR, PTK6, PTPN3, PTPRE, QTMAN, RAB11FIP1, RAB11FIP4, RAB25, RAB27A, RAB27B, RAB6B, RAB7A, RABGGTA, RABL2A, RAMAC, RASEF, RBBP8NL, RBM47, RBMX2, RDH13, RESF1, RGPD1,
RHBDF1, RHBDF2, RHBDL2, RIMKLA, RIPK3, RLN2, RNASE1, RNASEL, RNF141, RNF212, RNF213, RPH3AL, RPL15, RPL17-C18orf32, RPP25, RPS4Y1, RPS6, RPS6KA2, RPS6KB2, RRAGA, RSF1, RSPH3, RTKN, RTL8A, RTN2,
RTN4R, RUNX1, S100A11, S100A13, S100A14, S1PR2, SACK1B, SASH1, SC5D, SCAMP2, SCARB2, SCNN1A, SCT, SEC14L5, SEL1L3, SEPTIN5, SESN3, SGPP2, SH3YL1, SHANK2, SHTN1, SKAP2, SLC12A6, SLC20A2, SLC27A2,
SLC29A2, SLC35D2, SLC37A1, SLC38A3, SLC38A7, SLC44A3, SLC50A1, SLC6A7, SMCO4, SMIM14, SMIM22, SMPD1, SMPDL3B, SNAPC3, SNX18, SNX19, SNX9, SOS2, SPAG7, SPATA20, SPINK2, SPINT1, SPRR2D, SPSB2, SPTBN2,
SRC, ST20-MTHFS, ST6GALNAC2, STAP2, STARD10, STAT6, STIM1, STK11, STXBP2, SULT1A1, SUN2, SVIL, SYK, SYNJ1, SYTL1, SYTL2, TACSTD2, TAGLN, TANC1, TBC1D10A, TBC1D10C, TBL1Y, TCEAL8, TEAD2, TEP1,
TFAP2C, TLCD1, TLCD2, TMBIM1, TMC5, TMC6, TMCC1, TMED3, TMEM125, TMEM134, TMEM141, TMEM181, TMEM184A, TMEM185A, TMEM255A, TMEM63C, TMEM92, TMOD2, TNFRSF18, TNFSF15, TNNI1, TOX4, TP53, TP53I11, TP53I3,
TPCN2, TRIM10, TRIM15, TRIM2, TRIM21, TRIP4, TRPM4, TRPS1, TRPV4, TSG101, TSTD1, TTC12, TTC19, TTC9, TUBGCP6, TULP4, TXNDC11, UBAP1, UBAP2, UBQLN2, ULK1, ULK3, UPK3A, USP25, USP43,
USP54, USP9Y, UST, UTRN, UTY, VAMP5, VAMP8, VIPAS39, VPS13C, VPS37B, VPS53, VWA2, VWA5A, WDFY3, WDR31, WDR45, WDR7, WNK2, WNT5B, XIAP, ZBTB42, ZCCHC2, ZDHHC13, ZDHHC21, ZDHHC23,
ZDHHC9, ZFAND6, ZFHX4, ZFP57, ZFY, ZMAT3, ZMAT4, ZNF165, ZNF18, ZNF28, ZNF320, ZNF532, ZNF592, ZNF606, ZNF609, ZNF641, ZNF75D, ZNF761, ZNF765, ZNF774, ZNF816, ZSCAN2, ZSWIM5, ZXDB

Down-regulated or lower (808):
HMGB2, AMDHD1, TMA16, DNAJB5, PRIMPOL, WT1, FGF13, DUS4L-BCAP29, SOX7, NAPRT, CCDC25, ZNF57, MXD3, GTF2H2C, SEC13, STAMBPL1, GALP, AVPI1, EMP3, NFATC2IP, PFKM, RBMS1, SPRY2, KIF22, RCN3,
P3H3, DOK6, CCNA2, LHCGR, ZNF699, CACNA2D1, GNB4, ST6GALNAC3, PLK1, TMEM14B, FAM131C, SNRPC, RPL35, SSBP1, ZNF438, SNTB2, PLTP, CCN3, FAM171A1, WDR62, HYDIN, MCF2L, DOCK2, NELFCD, KIF14,
WIPF1, IQSEC1, PRELID1, TMEM109, PAPPA, CCRL2, ERGIC1, BAG2, PDE7B, RPL29, OGG1, WASHC3, PSMG2, UQCC5, FSTL1, SMYD5, ANXA5, SLC3A2, ALPK2, CCNB2, ZEB1, SEMA3D, CDC20, TMEM71, PDE10A,
POLE3, MIS18BP1, MAP3K14, TUB, XPOT, C4BPB, ZNF300, MMP16, NAV1, DLL1, CD38, CMKLR2, CDKN2C, ABI2, CFAP299, UCN2, CCHCR1, TATDN2, NOG, RBM22, H2AZ2, PPWD1, METTL6, CEP192, PTGFR,
C10orf90, LSM3, SNRNP48, ENPP1, PPP1R11, OR2T8, HTRA1, ECI2, NDC80, SLC38A4, FAR2, BDNF, EXOSC9, SNTG2, RPL14, COL11A1, TRMU, DZIP1L, NRM, KLF17, RPL32, FXYD5, TNPO3, CUTC, TONSL,
CDK5RAP2, ARHGAP10, CENPT, MSH3, MRPS18B, MAGEH1, ASAP2, KHDRBS3, ZNF625, KIF2C, TBC1D5, ANXA6, ASPM, HSCB, CNRIP1, TBC1D4, RTN4RL1, ITPRIPL1, OSBP2, BRD9, NUDT1, RPSA, CEP44, EPX, AP3S1,
ZNF268, TENM3, ADAM23, ZSCAN23, DEK, WASF1, ZNF878, CLK4, OXSR1, TTLL7, PTPN23, MSRB3, GLP2R, ACOD1, RPL30, MYH8, CLMP, HEG1, RTL5, NDUFS4, SEPHS1, LOXL2, RFLNA, SERP2, CENPF,
NFATC3, TWIST1, TMEM100, FMNL2, TMPRSS3, SMARCD1, ZNF256, SCN8A, SPARC, GLT8D2, EZH2, ARHGAP17, KRTAP11-1, CYB5R2, ENY2, SMC1A, ZNF502, TRAM2, PCM1, ZNF528, CUTA, LRFN5, GRAMD1B, MKRN2, GIT1,
SARDH, PRPSAP1, GATA3, MATN2, SMCHD1, EGFR, SLC17A9, CCL5, ZNF569, CPZ, ZNF83, COXFA4, LZTFL1, BORA, VIM, NUDT6, EDARADD, DOCK10, TTC28, TMSB15C, SLC20A1, SV2A, FAM13B, TBC1D1, TP53RK,
CALCA, TRERF1, INSR, KCNIP3, HTR1B, SERPINB6, KIRREL1, RCSD1, ZNF418, NCKIPSD, SLC6A15, ZNF470-DT, PURA, RPL8, COQ3, ZNF518B, NCAPH2, FANCG, BLTP3B, FJX1, ZNF443, SUSD5, PRAF2, MRGPRF, NUP37,
FBLN1, SAPCD2, QRICH1, MNS1, SEC22C, ADAM12, NPNT, SLC26A2, KCNJ8, PSAT1, ARTN, BOD1L1, PGR, MRAP2, C8orf48, CDH4, GPR63, ANP32E, KCNIP1, TUBA1B, COMMD10, BAZ1B, TRIM7, NPAS2, SEH1L,
EDNRB, ZNF879, FLNC, ITPR1, NUAK1, COL9A3, SRGAP2B, RASGRP2, CRTAP, SCLT1, CLU, CDC25B, KAT7, BPIFB4, TLE4, COL4A2, TOMM7, ST3GAL2, GSTT2, RTL3, MRPS33, GMNN, ARHGEF10, CKAP2, COL5A3,
OXTR, CDH2, ZNF451, KIF18A, EIF3G, EFHD1, PRSS51, MAP3K3, CLIP3, LSM11, CHST11, SGF29, PDE1C, SUGP2, EEIG2, MLH1, P4HA1, NIF3L1, ABLIM3, TMEM14C, STK4, SLC7A8, NPY1R, ABCF1, CEP57L1,
RAD18, RPS18, CCDC50, ZNF433, PTCD2, NBPF10, INSYN2B, MRPL37, TRAPPC2, CENPK, SLC7A2, SH3TC2, NTNG2, PRRX1, FSBP, ARL2, GCAT, COA1, NMT2, SAP30, GTPBP6, ZNF585B, ESPL1, COPS5, PCDHA12,
MTSS2, DAGLB, LSM5, CSRP2, RHOBTB2, NUP214, IL20RA, MAMDC4, MYO9B, CHMP7, FLRT2, ZNF395, PLAC8, PRR11, ZEB2, GBE1, FYN, AK5, ITGA1, ENPP2, RTEL1, ATF7, FBLN2, MDC1, PHGDH,
SUGT1, HLX, TENM2, HSPA4L, DAXX, THY1, RFX8, ATG12, CLIC4, CCNB1, NOAZFP, DEPDC7, COPRS, PTPRD, SPATC1L, TIPE1, RABEPK, ZNF570, CD248, ZNF799, CA5B, FKTN, MAD2L2, CLDN11, NOL7,
PPP2R2C, NUP35, PRKAG2, TMEM97, ZNF10, SPMIP8, AFAP1L1, ELP6, FBXL16, KIAA1143, TRIM6-TRIM34, CSPP1, GTSE1, PFN2, ANGPT1, AARSD1, ANP32B, PCBP3, TMIE, PDS5B, SGO1, BNC2, C4orf46, WDR54, ZNF880,
PAXX, WDR46, GFRA1, POLG2, SF3A3, FOXF2, PGBD1, F2R, RIOK2, AXL, AURKA, ANKRD33B, UTP18, RPS23, POC1A, DLC1, VGLL3, ANKRD28, TGFBR3, SCARA3, SAFB, NXPH2, CADPS2, ISYNA1, PRR33,
FAM216A, SRD5A1, ATRIP, AP1S2, PXMP2, NTMT1, OSBPL6, HAS2, EXOG, EPHA3, ATXN7L1, PPT2, LRRC63, NCAPG2, PDAP1, DDHD1, KCTD15, CFH, CASP2, VAPA, RAB36, QTGAL, MGP, SRGAP2C, PGAP1,
DAW1, RNASEH2A, EN1, TBX2, ASAP1, HYCC1, VSIG10L, TENT4A, ADARB1, SUSD2, LRRC2, MYPN, ZNF610, GMPR, CCDC34, NSMAF, CEBPZOS, AKT3, ZNF440, INTS10, ATP5PD, HINT1, CCNF, FAM107A, NQO2,
SSRP1, PPP1R3G, GAR1, PSPH, ADAMTSL4, ARL4A, CDH13, TEAD4, FBXL7, SLC22A4, PRRT1, SH3RF3, AATF, DUSP9, DAB2, REV3L, LYRM7, ARSK, RPL39L, EFEMP1, CHST13, PTTG1, GNAL, PSMG4, GAS2L1,
ACD, DPM2, NMU, NLGN1, LHX4, PRRC2A, AGTR1, ZCCHC18, CPPED1, PCDHB5, STEAP1B, EPB41L3, ERI1, ZNF77, MEA1, CDC26, PDE3A, GADD45GIP1, RNF180, POPDC1, RORA, ADAMTS10, AP1M1, CDC25C, MAGI1,
IPO11, TAF5, SPC25, MTX3, BOD1, PSRC1, RIC8B, CDCA2, ZNF365, LIX1L, MTO1, CKS2, NR4A3, IFT25, EPAS1, NRF1, SLC45A1, MLLT10, TRIML2, CEP78, ANTXR1, FBXO43, RPP14, GATA2, SYDE1,
ACTR3B, TTK, PTGR1, ZNF695, STARD8, UBASH3B, RAB9B, ARL6IP6, RBBP9, TROAP, MCTP1, SMARCB1, CUL4A, COL4A1, LNX1, MPHOSPH9, DES, CFAP251, FRMD4A, DHFR, FRMD6, GAS2L3, HUS1, CADM3, AFAP1,
ZNF711, DNER, EXOSC8, TMPRSS4, INCENP, FAM43B, GNAI1, SLC2A3, RIPOR1, MOK, OSBPL3, KIF20B, CARM1, ODF2, JAKMIP3, ZNF823, ADGRE1, ENKD1, CREB3L2, NRG2, CCDC88A, CENPA, SHISA2, TRIM58, PCDH10,
PLCB4, LHFPL6, TUBGCP3, DIMT1, TCF7L2, SAP130, TUBB, ADAMTS12, HNRNPUL2, LTF, ZNF572, MOCS2, CHCHD4, ACSS3, MAP3K20, ATP6V0A4, EVC, C8orf58, CNTROB, TFAP2A, COL12A1, EEF1AKMT2, RBL1, GAS1, PEPD,
SLIT2, DNMT1, TMEM200B, PLCD3, NDE1, GLE1, LAMB1, ASH2L, NEK2, GYPC, EXOSC10, BICC1, ECM1, GTPBP3, PHF19, CAPN7, ICE1, GSTT2B, ZC3H12B, TBX3, C6orf118, BCL2L12, ITGA4, DBF4B, BUD23,
MTCL2, FSCN1, ZNF875, CD200, SMIM10, DZIP1, S100A4, ADH5, R3HDM1, RPS10, TAF9, EBNA1BP2, FBXO27, MBLAC2, TENT5B, TMEM67, CWF19L1, PTPRM, SEMA3F, RAB8B, PWP1, UQCRC1, SLC27A6, ANKRD13B, NRCAM,
ING3, ZNF701, MAEA, CDC14A, VKORC1, CWC22, PEAR1, SDC2, ANGEL2, NOL12, TCOF1, PKN3, FMNL1, IARS1, PTCH1, S1PR5, MCAM, PCDH17, MTSS1, CHPT1, TENT2, NAA35, FGFR1, TMEM215, C8orf33,
CRIM1, TMEM178B, POLD2, NT5DC3, TTI2, CHN1, CHRAC1, DNM1, PPP2R5D, NLRP2, SFMBT1, POLR1B, C1orf115, TRAM1L1, RBM24, DCAF16, PARPBP, DUSP4, ZNF530, MTRR, PDE4D, FBN2, RAD23A, HMGN5, SPDL1,
SRPX, DDX50, SGCE, GSTM4, ALG13, DYRK3, AFG2A, UACA, CEP120, WASF3, SMIM43, CDCA8, COX20, LSM2, PLK2, MRGBP, PLEKHA2, TWIST2, STYXL2, ETFB, CDC27, YARS1, SETD5, USP4, CPVL,
CCDC80, RPUSD3, KCTD20, RIN1, CNTRL, RAB33B, TNKS, CLASP1, ELAVL2, ZSCAN12, CCBE1, CLIP2, IGFBP3, DNAJC8, PDE8B, ALOX15B, DHDDS, NSD2, C11orf87, APBB1IP, DENND5B, UGCG, SYN2, COPS6, SRGAP2,
KCNE4, TOP2A, COL7A1, SLF1, HEXIM1, TUBB2B, SBF2, SMN2

Study: GSE239844
